Organism: Rattus norvegicus
Source: Enrichr library DrugMatrix
Set type: genes differentially expressed in rat or human cells and tissues after a compound
Resource: https://ntp.niehs.nih.gov/drugmatrix/

Up-regulated or higher (340):
Ywhag, Fabp1, Rps20, Cp, Rnasek, Ldha, Selenow, Manbal, Cycs, Glyatl2, Prdx2, Macrod1, Arhgef7, Herpud1, Atp5f1d, Tm4sf4, Hoga1, Lrpprc, Carhsp1, Slc22a1, Pbld1, Klkb1, Fads2, Clic2, Mvk,
Fth1, Ppm1a, Ddx27, Rpl23, Glmp, Mgmt, Agxt2, Hmgcr, Psmb3, Rnls, Bsg, Plpp2, Farsb, C4bpb, Apoe, Mst1, F5, Babam1, Fads1, Urah, Gck, Cops6, Cyb5b, Pggt1b, Mrps16,
Gclm, Stard10, Mrpl16, Furin, Mbd3, Pgm1, Dohh, Rpl10, Rab3ip, Hsd17b6, Ndufs7, Rex1bd, Trappc5, Sult1c2a, Psmb7, Gamt, Mrps35, Proc, Igfbp2, Fgb, Nme1, Cavin3, Masp2, Abhd2, Anpep,
Cxcl9, Larp4b, Vkorc1, Nqo1, Vps29, Abhd14b, Pigu, Slc27a2, Psma6, Ebp, Enpp2, Erp29, Nipsnap1, Taldo1, Tgm2, Higd2a, Apoc1, Atp6v1c1, Calm2, Msmo1, Sptbn2, Jpt2, Plin3, Rps19, Prxl2b,
Cisd1, Wbp2, Slc10a1, Akr1a1, Cyp51, Shmt2, Gadd45a, Mpst, Creg1, Hao2, Atp6v1f, F10, Chka, Nr3c1, Ndufaf8, Ldhal1, Ephx1, Cox5a, Ndufb10, Dpp4, Eif4ebp1, Phlda3, Cope, Rpsa, Sdc2,
Comtd1, Cdh1, Baat, Serpina3n, Cstb, Rps11, Clu, Ebpl, Trappc2l, Got2, Khk, RGD1565157, Ugdh, Stbd1, Gfm1, Pgk1, Mrfap1, Osgin1, Cib1, Grpel1, Tcea3, Kdelr1, C5l1, Upb1, Pck1,
Hspa8, Ddx1, Gclc, Hcfc1r1, Nedd8, Slc25a10, Eci3, Diaph1, Prdx1, Slc22a18, Hadhb, Guk1, Serpind1, Sec11a, Gars1, SULT1C1, Nr1h3, Ivd, Eif4e2, Vamp4, C9, Tmbim6, Acss2, Dnajc3, Ces1e,
Tbca, Dhrs11, Xylb, Pitpnb, Dnlz, Tmt1a, Ppdpf, Iah1, Nipsnap3a, Slc2a2, Btf3, Arf5, Rps10, C4bpa, Mbl1, Tmem205, Lurap1l, Ceacam1, Timm23, Tnfrsf9, Aifm1, Tagln2, Atp5pb, Rnf181, Tmem176a,
Hfe, Cisd3, Timm13, Fbxo6, Tmem254, Acsl3, Hmgcs1, Idi1, Crot, Stmp1, Fah, Gstm1, Naxe, Slc37a4, Rab11b, Psmb10, Lcat, Cfl1, Rpl39, Sqor, A2m, Cr1l, Eef2, Abcc2, Ube2b,
Sod1, Ppp2r1b, P4hb, Arf4, Cebpa, Popdc2, Map3k12, Haao, Alb, Lamp2, Tarbp2, Nme3, Akr1d1, RT1-Da, Cpn1, Tpt1, Ndufa5, Trir, Selenop, Akr7a3, Mdh2, Calm3, Grhpr, Hprt1, Osgep,
Comt, Pnp, Sc5d, Tmed9, Fkbp1a, Slc22a7, Cldn3, Ncln, Ubxn6, Gda, Hspe1, Pdia4, Rdh5, Ubl4a, Vtn, Cyp2f4, Mif, Slc25a20, Serpina3m, Suclg1, Plg, Asgr2, Sigmar1, Apoa1, RGD1564906,
Ccs, Pold4, Fkbp11, Rps17, Cth, Ugt2b15, Lamtor2, Csad, Dazap1, Pemt, Ssr2, Decr1, Rdh11, Mvd, Aox1, Atp5mc1, Mrpl53, Cyp4f6, Rps15, Psmd9, Tmem223, Slc38a3, Csrp1, Ppp1ca, Orm1,
Pcyt2, Qprt, Atp5po, Lgals8, Cast, Rdh16, Pdlim1, Jtb, Snw1, Slc3a2, Tprg1l, Myh9, Cyp2e1, Glod5, Dnase1l3, Ca5a, Dcxr, Emc3, Use1, Acp2, Apoa2, Ldhd, Bri3, Pxmp4, Sdf2l1,
Slc25a3, Puf60, Ctsc, Ddc, Ap2m1, Fabp7, Mrps25, Immt, Slc19a2, Oxa1l, Psph, Pebp1, Hpn, Dynll2, Serpina10

Down-regulated or lower (260):
Aadac, Acaa1b, Acad8, Acadl, Acadm, Acads, Acly, Acox1, Acox2, Acsl1, Acsl4, Adamtsl4, Adh1c, Adi1, Adipor2, Adora1, Adora3, Adprs, Adtrp, Ahcy, Akr1c14, Alcam, Aldh3a2, Aldh6a1, Amacr,
Amfr, Ankrd13c, Apcs, Arhgef19, Arl6ip5, As3mt, Asgr1, Atp5mc3, Atp6ap2, Atp6v1h, Azgp1, Babam2, Bach1, Bet1, Bkgd, Bpnt1, C17h6orf62-ps1, C18h18orf32, C1qa, C1qc, C3, Ca3, Canx, Ccdc126, Ccl6,
Ccr5, Cd302, Cdc42, Cdc50a, Cdk1, Cdo1, Ces1c, CES5, Churc1, Clpx, Cmbl, Cmc1, Cmpk1, Copb2, Cops2, Cox7b, Cpb2, Cpsf1, Cul3, Cxcl12, Cyp1a2, Cyp2a2, Cyp2c6, Cyp3a18, Cyp7a1,
Dab2ip, Depp1, Dgat2, Dhtkd1, Dpyd, Dpys, Dusp3, Echdc1, Echdc2, Eef1b2, Ehhadh, Ei24, Eif5, Enpep, Ephx2, Fam98a, Fasn, Fbp1, Fbxo9, Fbxw5, Fcna, Fetub, Fmo1, Fyttd1, G0s2,
G6pc1, Gbe1, Gc, Gckr, Gk, Glul, Gnmt, Gpbp1, Gsap, Gsta2, Gstt3, Hacl1, Hibadh, Hmga2, Hnrnpk, Hnrnpm, Hp, Hrg, Hsd17b2, Hsd3b7, Hspa5, Hspb3, Ibsp, Icam1, Insig2,
Irak1, Itih3, Itih4, Itm2c, Itpa, Kcna2, Kdelr2, Lmbrd1, LOC120101643, Lrba, Lrp1, Ltap1, Lypla1, Maob, Map2k5, Marchf6, Mat1a, Mgat3, Mgst1, Mogs, Mpp1, Mrpl28, Mrps7, Mtarc2, Mtch2,
Mterf4, Nap1l4, Ndfip1, Ndufb11, Ndufb5, Nfe2l2, Nit1, Nit2, Nomo1, Notch2, Npc2, Nptxr, Nr0b2, Nrep, Ntmt1, Nudt4, Nudt7, Optn, Pabir1, Pacc1, Pah, Pccb, Pdia3, Peli1, Perp,
Pgam1, Pgap6, Pgrmc1, Phb2, Pigr, Pkdcc, Plpp3, Pnrc1, Pon1, Ppa1, Ppp1r3c, Prph, Psma2, Psmc2, Psmd5, Psme1, Psme4, Pttg1ip, Pxmp2, Pyroxd2, Ran, Rarres2, Rbbp7, Rbis, Rbm8a,
Rbp1, Reep6, Reln, Retsat, RGD1565889, Rida, Rnase4, Rnf130, Rpl12, Rpl32, Rpl6, Rps3a, Rps6, Rps8, Rrp7a, Sar1b, Scp2, Selenof, Sephs2, Serf2, Serp1, Serpina3c, Serping1, Slc25a25, Slc25a30,
Smpd1, Spc24, Spp2, Srd5a1, Srsf11, St3gal6, Stac3, Stip1, Stmn1, Stt3b, Sult1e1, Sult2a1, Swi5, Tcp1, Tdrd7, Tfam, Timm8a1, Tm9sf2, Tmed7, Tmem14c, Tmem50a, Tsku, Tspan12, Tst, Tuba1b,
Tubb4b, Txn1, Txnip, Tyrobp, Ube2f, Ube2l6, Vegfa, Wbp1l, Yipf5, Zfp36l1

Gene set: 6-Mercaptopurine-25 mg/kg in Corn Oil-Rat-Liver-1d
